Gene set: CPC012 A549 6H-BRD-K07403598-10.0
Species: Homo sapiens
Database: Enrichr library LINCS L1000 Chem Pert
Set type: genes differentially expressed after treatment with a drug or compound
Resource: https://clue.io/

Up-regulated or higher (71):
APOBEC3B, ZWILCH, SRCAP, ADH5, UBQLN2, TCF3, AHCYL2, CD7, ASMTL, C5, ATF5, ART3, PNLIPRP2, GJB3, ARID4B, MTMR1, FGA, ERG, AFF1, ITGB4, ZNF821, TAX1BP1, COCH, TMOD1, ATP9A,
NR2F6, SLC5A6, TRPM3, NRSN2, EPS8, UCP3, SLC14A2, ATP6V0A1, AP1S1, ARIH1, PIN1P1, CYP51A1, DKFZP434A062, CEP85, ST3GAL6, ATXN2L, ITGB3, NEU2, LIMCH1, PMP22, MVB12B, HUS1, RTN3, WASHC3, CPA2,
KERA, GJB5, IL22RA1, XIST, ITGA4, PRNP, DMWD, RB1, APBA1, NPBWR2, PMPCA, TARBP1, NRTN, TCP10L, PPP2R5D, SULT1E1, DLEC1, EPOR, BMP10, TRIM13, HUNK

Down-regulated or lower (43):
CLN3 DNAJC4 CHPF2 CTDP1 TRMT5 USP14 ANKRD12 FLAD1 CACNB1 BTG3 CCL5 ERLIN1 CCND3 RNPS1 EML3 OXCT1 GYG2 CPNE6 AHNAK APOOL HFE CHD3 C6orf62 NMT1 DAXX
MYDGF ABCA6 PPAN ATP5F1E TFDP1 ABCA5 EHMT1 CENPC KIF14 TP53BP1 CDHR1 CD81 ATP5MJ CASKIN2 LINC00472 B3GALT1 AP3D1 HOXA10
